Organism: Homo sapiens
Source: Harmonizome dataset Tahoe Therapeutics Tahoe 100M Perturbation Atlas
Set type: drug perturbation
Association: gene-drug perturbation associations by differential expression of gene following drug perturbation
Measurement: gene expression by RNA-seq

Increased expression (100):
CDH10, ZC3HAV1, UACA, COL3A1, DSCAM, HDAC9, DYNC2H1, PCBP2, SEMA3C, PCDH9, LOC102724023, PITPNC1, DDIT4, PCDH18, FOXG1, SIPA1L1, PRKD1, SREBF2, BMPR1A, PGAP1, NALF1, ITSN2, NDRG1, CEP350, USP9X,
LDHA, CDH6, UBN2, GRB10, APP, SETD5, YAP1, ARID1B, CD55, LMO7, SCAF8, P4HA1, TTC28, HECTD1, MCL1, WAC, FN1, CHD7, ZSWIM6, MMAB, MAP4K4, RPS18, LARS1, EGLN1, MRPS6,
TGFB2, ATP2B1, MIDEAS, HUWE1, AEBP2, SENP6, PHF3, RPL3, SLC2A13, HSP90B1, TCF7L2, CRISPLD1, MYO1E, COL11A1, ERO1A, BIRC3, HIVEP2, ARFGEF1, PDIA6, CAMTA1, ATXN2, SSH2, DENND5A, ZNF638, PIK3R3,
ERRFI1, ARCN1, EZR, PGK1, AKAP13, ACIN1, KIF1B, UGGT1, FNDC3B, ERBIN, DKK1, KDM4C, GBE1, SKIL, EFNA5, COG6, SPRED1, VPS13B, RAPGEF2, CNOT6, STC1, H1-0, NBAS, BIRC6, ENO1

Decreased expression (100):
HSP90AA1 CADM2 VIM HSPD1 TMSB10 PEG10 HSP90AB1 NUCKS1 RPS16 GPC3 ZFAND3 DST ZEB2 CENPF PTMA RPLP1 TOP2A HNRNPA2B1 HSPA5 RPL35A RPS6 ZNF292 ARL6IP1 MDK HS3ST5
ACTG1 KPNB1 RPS8 MAP4 RPL11 PABPC1 MEIS2 TMSB4X RPL23 IMMP2L EMP1 SEMA3A ENAH ATP5F1B SEMA3D RBMS3 GAPDH ACTN4 TENM3 NR2F1 COL1A2 ERBB4 NAP1L1 DEK RPL19
SHROOM3 PRRC2C RPL12 RAI1 METAP2 MARCKS G2E3 SORBS2 PBX3 RPL36A PFN1 RPL5 CBX3 HSPB1 TPT1 RBM39 SYT1 ZFR CAVIN1 YWHAB SPAG9 PPM1B HSPH1 MYL12B SLC38A2
TPX2 UPP1 MKI67 BACH2 TOMM20 ROBO1 DPYD PRKDC TPR KIF4A FAM171B SMYD3 RHEB SIPA1L3 RDX CDK6 S100A10 HNRNPU PLPP1 HNRNPD MNAT1 HMGB1 HMGB2 YWHAZ YWHAE

Set: NG25_NCI-H661
NG25 perturbation in NCI-H661 cell line (Tahoe Therapeutics)
